# NPTXR

Organism: Homo sapiens
Source: CM4AI KOLF21J CRISPRi Gene Perturbation Atlas, Harmonizome

Up-regulated genes (233):
ABCD2, ABCG5, ACADL, ACE2, ACER1, ACOT1, ADAM18, AKR1C2, ALAS2, ALDH3A1, ALG10B, AMDHD1, ANGPTL3, ANKRD30A, ANXA10, ANXA9, AQP1, ASB17, ASB9, ASIC3, ASPA, AVPR2, BAZ1B, BHMT, BTG4,
BTNL3, C14orf39, C15orf62, C1QTNF9B, C2orf72, C9, CA9, CALHM5, CARD9, CCDC27, CCR3, CCR8, CD28, CD300A, CDCA5, CDSN, CDV3, CES4A, CGB7, CHRNA10, CHTF8, CLDN16, CLEC18B, CLEC1A, CLEC4C,
CLXN, CMTM3, CNDP1, COL20A1, CPLX4, CRYGA, CST1, CYP26A1, DCAF4, DDX60, DEPP1, DLX2, DNAJC4, DQX1, DRC7, DSG3, DSPP, DUSP6, DUSP9, EMG1, ENTPD3, ERAS, ESRRG, EVC, EVPL,
F2, FAM177B, FAM209B, FBL, FCN3, FOXD1, FOXP3, GATA4, GFI1, GKAP1, GNLY, GOLGA6C, GPR150, GREM1, GRXCR2, GSTM4, GSTP1, GSTT2B, GUCY1A2, HBA1, HHATL, HNF1B, HSPG2, IDI2, IFT46,
IGDCC4, IL17C, IL36R, IRAG2, ITGAD, KCNA7, KCNK16, KCNS2, KHDC1L, KIZ, KLHDC1, KRTAP13-4, LCTL, LMX1B, LOC107986837, LOXHD1, LRRC25, LRRC43, LTB, LTBP2, MAMDC4, MATCAP2, MCHR1, MDFIC2, MIB1,
MPIG6B, MRPL42, MS4A13, MSRA, MSRB3, MT1M, NAA15, NACC2, NGF, NIM1K, NLRC3, NLRP14, NPB, NRGN, OAS3, OBSCN, OPN1LW, OPRL1, OR2AT4, OR52N5, OR5B12, OR6B1, OR8B8, ORM2, OVGP1,
OXA1L, OXNAD1, PADI1, PADI4, PCDHGA11, PDF, PENK, PIGS, PLA2G5, PLEKHJ1, POMC, PPY, PRPH2, PRRT4, PRSS22, PRSS33, PTPN20, PVRIG, PYROXD2, RAB7B, RASSF6, RCVRN, RGS8, RIBC1, RILPL2,
RNASE1, RNF166, ROPN1, RPL22L1, RSPH6A, SCNN1G, SCUBE3, SDSL, SEC14L3, SEC24A, SLC22A6, SLC26A9, SLC6A18, SMCR8, SMIM17, SPATA31C2, SPATA9, SPMAP2L, STEEP1, STPG3, STX17, SULT2A1, TBC1D3L, TBXA2R, TCEAL1,
TEX101, THBD, TIMD4, TMEM119, TMEM235, TMEM255B, TMPRSS7, TNK2, TP63, TRABD2A, TRAF3IP3, TSPAN17, TSPAN9, TTC13, TTC22, TUBA1C, TUBGCP5, UBE2L5, UBE2U, UGT2B4, ULBP1, URM1, WBP2NL, XTBD1, ZAR1L,
ZBTB16, ZFX, ZHX2, ZIC4, ZNF18, ZNF556, ZNF705D, ZNF726
